Aprepitant_CHP-212
Homo sapiens, Harmonizome dataset Tahoe Therapeutics Tahoe 100M Perturbation Atlas

Aprepitant perturbation in CHP-212 cell line (Tahoe Therapeutics)

Set type: drug perturbation
Association: gene-drug perturbation associations by differential expression of gene following drug perturbation
Measurement: gene expression by RNA-seq

Increased expression (100):
- LPIN1 (lipin 1)
- EXT1 (exostosin glycosyltransferase 1)
- NRG1 (neuregulin 1)
- PLAT (plasminogen activator, tissue type)
- SEPTIN9 (septin 9)
- SPTBN1 (spectrin beta, non-erythrocytic 1)
- GULP1 (GULP PTB domain containing engulfment adaptor 1)
- PARD3 (par-3 family cell polarity regulator)
- CDC27 (cell division cycle 27)
- ZFC3H1 (zinc finger C3H1-type containing)
- PSD3 (pleckstrin and Sec7 domain containing 3)
- HIF1A (hypoxia inducible factor 1 subunit alpha)
- TANC1 (tetratricopeptide repeat, ankyrin repeat and coiled-coil containing 1)
- AKAP12 (A-kinase anchoring protein 12)
- NCOR2 (nuclear receptor corepressor 2)
- AHR (aryl hydrocarbon receptor)
- LGR5 (leucine rich repeat containing G protein-coupled receptor 5)
- FMN1 (formin 1)
- MYCN (MYCN proto-oncogene, bHLH transcription factor)
- ITPRID2 (ITPR interacting domain containing 2)
- NFAT5 (nuclear factor of activated T cells 5)
- STAT3 (signal transducer and activator of transcription 3)
- ARRDC3 (arrestin domain containing 3)
- XPO1 (exportin 1)
- CD55 (CD55 molecule (Cromer blood group))
- NRIP1 (nuclear receptor interacting protein 1)
- TNRC6B (trinucleotide repeat containing adaptor 6B)
- PICALM (phosphatidylinositol binding clathrin assembly protein)
- PDE8A (phosphodiesterase 8A)
- RBM33 (RNA binding motif protein 33)
- PUM2 (pumilio RNA binding family member 2)
- TOP2A (DNA topoisomerase II alpha)
- LRPPRC (leucine rich pentatricopeptide repeat containing)
- MYH10 (myosin heavy chain 10)
- YTHDC1 (YTH N6-methyladenosine RNA binding protein C1)
- HNRNPU (heterogeneous nuclear ribonucleoprotein U)
- CENPC (centromere protein C)
- HMGB2 (high mobility group box 2)
- TMF1 (TATA element modulatory factor 1)
- PPFIBP1 (PPFIB scaffold protein 1)
- PELI1 (pellino E3 ubiquitin protein ligase 1)
- BRAF (B-Raf proto-oncogene, serine/threonine kinase)
- PALM2AKAP2 (PALM2 and AKAP2 fusion)
- TOP2B (DNA topoisomerase II beta)
- PRPF3 (pre-mRNA processing factor 3)
- ATP13A3 (ATPase 13A3)
- POFUT4 (protein O-fucosyltransferase 4)
- EIF4B (eukaryotic translation initiation factor 4B)
- PTPN13 (protein tyrosine phosphatase non-receptor type 13)
- OGA (O-GlcNAcase)
- SMG1 (SMG1 nonsense mediated mRNA decay associated PI3K related kinase)
- ADARB1 (adenosine deaminase RNA specific B1)
- CNOT1 (CCR4-NOT transcription complex subunit 1)
- ZNF146 (zinc finger protein 146)
- MYH9 (myosin heavy chain 9)
- ZCCHC7 (zinc finger CCHC-type containing 7)
- NAF1 (nuclear assembly factor 1 ribonucleoprotein)
- RUNX1 (RUNX family transcription factor 1)
- GOLGA4 (golgin A4)
- ARHGAP9 (Rho GTPase activating protein 9)
- MIS18BP1 (MIS18 binding protein 1)
- TRIO (trio Rho guanine nucleotide exchange factor)
- CANX (calnexin)
- HERC4 (HECT and RLD domain containing E3 ubiquitin protein ligase 4)
- KDM6A (lysine demethylase 6A)
- ZFAND3 (zinc finger AN1-type containing 3)
- ITGB1 (integrin subunit beta 1)
- UBA6 (ubiquitin like modifier activating enzyme 6)
- LSAMP (limbic system associated membrane protein)
- PHLDA1 (pleckstrin homology like domain family A member 1)
- VEGFA (vascular endothelial growth factor A)
- GPCPD1 (glycerophosphocholine phosphodiesterase 1)
- SNX13 (sorting nexin 13)
- SERINC1 (serine incorporator 1)
- MKI67 (marker of proliferation Ki-67)
- KIF14 (kinesin family member 14)
- BIRC6 (baculoviral IAP repeat containing 6)
- MDM2 (MDM2 proto-oncogene)
- HSD17B12 (hydroxysteroid 17-beta dehydrogenase 12)
- RASSF8 (Ras association domain family member 8)
- MCL1 (MCL1 apoptosis regulator, BCL2 family member)
- FMNL2 (formin like 2)
- MED13L (mediator complex subunit 13L)
- MORC3 (MORC family CW-type zinc finger 3)
- TENT5A (terminal nucleotidyltransferase 5A)
- PPP1R15A (protein phosphatase 1 regulatory subunit 15A)
- EIF3A (eukaryotic translation initiation factor 3 subunit A)
- PLPP1 (phospholipid phosphatase 1)
- SREBF2 (sterol regulatory element binding transcription factor 2)
- N4BP2L2 (NEDD4 binding protein 2 like 2)
- OSBPL1A (oxysterol binding protein like 1A)
- RAB1A (RAB1A, member RAS oncogene family)
- FAM114A1 (family with sequence similarity 114 member A1)
- DSCAM (DS cell adhesion molecule)
- TTC3 (tetratricopeptide repeat domain 3)
- EGFR (epidermal growth factor receptor)
- G3BP2 (G3BP stress granule assembly factor 2)
- KCTD3 (potassium channel tetramerization domain containing 3)
- SSH1 (slingshot protein phosphatase 1)
- PDE3A (phosphodiesterase 3A)

Decreased expression (100):
- IGF2 (insulin like growth factor 2)
- GAPDH (glyceraldehyde-3-phosphate dehydrogenase)
- RPS6 (ribosomal protein S6)
- SYT1 (synaptotagmin 1)
- HSP90AA1 (heat shock protein 90 alpha family class A member 1)
- ZBTB20 (zinc finger and BTB domain containing 20)
- VIM (vimentin)
- RPL23 (ribosomal protein L23)
- NUCKS1 (nuclear casein kinase and cyclin dependent kinase substrate 1)
- HSPA5 (heat shock protein family A (Hsp70) member 5)
- RPL34 (ribosomal protein L34)
- HSP90AB1 (heat shock protein 90 alpha family class B member 1)
- PTPRD (protein tyrosine phosphatase receptor type D)
- DCAF7 (DDB1 and CUL4 associated factor 7)
- RPL19 (ribosomal protein L19)
- P4HB (prolyl 4-hydroxylase subunit beta)
- PTMA (prothymosin alpha)
- HSP90B1 (heat shock protein 90 beta family member 1)
- PCDH9 (protocadherin 9)
- RBMS3 (RNA binding motif single stranded interacting protein 3)
- RPL35A (ribosomal protein L35a)
- RPS24 (ribosomal protein S24)
- RPLP1 (ribosomal protein lateral stalk subunit P1)
- RPLP0 (ribosomal protein lateral stalk subunit P0)
- RPL31 (ribosomal protein L31)
- RPL32 (ribosomal protein L32)
- IER3 (immediate early response 3)
- TLE4 (TLE family member 4, transcriptional corepressor)
- CCDC47 (coiled-coil domain containing 47)
- RPS8 (ribosomal protein S8)
- CD36 (CD36 molecule (CD36 blood group))
- GPBP1 (GC-rich promoter binding protein 1)
- RPS3 (ribosomal protein S3)
- HMGB1 (high mobility group box 1)
- ACTG1 (actin gamma 1)
- ZSWIM6 (zinc finger SWIM-type containing 6)
- MAP3K2 (mitogen-activated protein kinase kinase kinase 2)
- RPL27 (ribosomal protein L27)
- LRFN5 (leucine rich repeat and fibronectin type III domain containing 5)
- TMSB10 (thymosin beta 10)
- IMMP2L (inner mitochondrial membrane peptidase subunit 2)
- SMARCC1 (SWI/SNF related BAF chromatin remodeling complex subunit C1)
- LUC7L3 (LUC7 like 3 pre-mRNA splicing factor)
- BPTF (bromodomain PHD finger transcription factor)
- RPL38 (ribosomal protein L38)
- RPS19 (ribosomal protein S19)
- RPS17 (ribosomal protein S17)
- RACK1 (receptor for activated C kinase 1)
- HNRNPC (heterogeneous nuclear ribonucleoprotein C)
- PABPC1 (poly(A) binding protein cytoplasmic 1)
- RPL36 (ribosomal protein L36)
- FTL (ferritin light chain)
- RBM39 (RNA binding motif protein 39)
- MEIS2 (Meis homeobox 2)
- ROBO1 (roundabout guidance receptor 1)
- SCN9A (sodium voltage-gated channel alpha subunit 9)
- CADM2 (cell adhesion molecule 2)
- WDR26 (WD repeat domain 26)
- RPS11 (ribosomal protein S11)
- SON (SON DNA and RNA binding protein)
- NF1 (neurofibromin 1)
- ZNF609 (zinc finger protein 609)
- RTN4 (reticulon 4)
- SPARC (secreted protein acidic and cysteine rich)
- RPL13A (ribosomal protein L13a)
- EIF4A1 (eukaryotic translation initiation factor 4A1)
- RPS25 (ribosomal protein S25)
- TPT1 (tumor protein, translationally-controlled 1)
- FNBP1 (formin binding protein 1)
- RPS27A (ribosomal protein S27a)
- RPS5 (ribosomal protein S5)
- BLZF1 (basic leucine zipper nuclear factor 1)
- MARCKS (myristoylated alanine rich protein kinase C substrate)
- RPL11 (ribosomal protein L11)
- SF3B1 (splicing factor 3b subunit 1)
- RPS15 (ribosomal protein S15)
- UBE2D3 (ubiquitin conjugating enzyme E2 D3)
- B2M (beta-2-microglobulin)
- PNISR (PNN interacting serine and arginine rich protein)
- POTEF (POTE ankyrin domain family member F)
- NME2 (NME/NM23 nucleoside diphosphate kinase 2)
- DNAH14 (dynein axonemal heavy chain 14)
- KDM3A (lysine demethylase 3A)
- RALYL (RALY RNA binding protein like)
- MEF2A (myocyte enhancer factor 2A)
- IRF2BP2 (interferon regulatory factor 2 binding protein 2)
- RIOK3 (RIO kinase 3)
- SEC31A (SEC31 homolog A, COPII component)
- ARHGAP24 (Rho GTPase activating protein 24)
- SLC25A36 (solute carrier family 25 member 36)
- ITPR2 (inositol 1,4,5-trisphosphate receptor type 2)
- SOX4 (SRY-box transcription factor 4)
- RPS2 (ribosomal protein S2)
- PFN1 (profilin 1)
- ARF4 (ARF GTPase 4)
- AFF1 (ALF transcription elongation factor 1)
- FKBP10 (FKBP prolyl isomerase 10)
- CPED1 (cadherin like and PC-esterase domain containing 1)
- RPL18 (ribosomal protein L18)
- PDIA3 (protein disulfide isomerase family A member 3)
